Organism: Homo sapiens
Source: Enrichr library RNAseq Automatic GEO Signatures Human
Set type: genes differentially expressed between conditions of a GEO RNA-seq study

Up-regulated or higher (250):
ABAT, ABCA4, ABI3BP, AC006486.9, AC007325.4, AC254560.1, ACSM3, ADAMTS15, ADD3, ADGRL1, ADGRL3, ADRB1, AEBP1, AKR1C3, ALDH1A1, ALDH1A2, ANK2, ANKRD55, ARMCX2, ARRB1, ART4, B3GALT2, BACH2, BCHE, BEX5,
BMPR1B, BST1, C3, C4B, C4orf33, CC2D2A, CCDC74A, CD36, CDC20P1, CEACAM1, CELSR1, CERS6, CH17-478G19.2, CMKLR2, COL8A2, COLEC12, CSRP2, CTDSPL, CTLA4, CTSH, CYGB, DAAM2, DDO, DDX11L2, DENND2B,
DMTN, DTX4, EDNRB, EEPD1, EFNA5, EIF5AL1, EMID1, EMILIN1, EMP2, EPHX1, ERAP2, ESRP2, F8A1, FABP4, FAM111A, FAM162B, FAM174B, FAM86B3P, FBLN5, FREM3, FRG1EP, FTCD, GABRP, GALNT15, GBGT1,
GDF7, GFRA1, GGTA1P, GIMAP5, GJA4, GLRB, GOLGA8IP, GOLGA8M, GRAMD2B, GSTT2, HACD4, HEPH, HEY1, HLA-DMA, HSDL2, IKBKE, IL20RA, IL34, IL7, ITGA1, ITGB8, KALRN, KBTBD11, KCNIP1, KCNN3,
KHDRBS3, KIAA0513, KIAA1217, KIF17, KLHL4, KRT23, LAMP3, LAPTM5, LAYN, LEPR, LIMCH1, LONRF3, LPL, LRP5L, LRRC1, LRRC15, LRRC37A, LRRC61, LTBP4, MAF, MAFB, MAOA, MEDAG, MFAP3L, MGP,
MOB3B, MRC1, MVB12B, MYH10, MYO15B, MYO7A, NALCN, NDRG4, NID1, NINL, NRG3, NXN, OBSL1, OLFML2A, OMG, OSBP2, PCGF5, PCSK6, PDCD6IPP1, PDE9A, PDPN, PDZRN3, PGAP4, PHKB, PIEZO2,
PKHD1L1, PKP1, PLA1A, PLEKHA4, PLIN5, PRAG1, PROX1, PSG4, PTPN6, PYROXD2, RAB11FIP1, RAB17, RADIL, RAMP2, RAMP3, RASGRF1, RASSF10, RBP1, REEP1, RELN, RGL3, RHAG, RHOU, ROBO1, RP11-1070B7.1,
RP11-1070B7.2, RP11-1070B7.3, RP11-124L9.6, RP11-21G15.1, RP11-259G18.3, RP11-423H2.1, RP11-452G18.2, RP11-475I24.9, RP11-632C17__A.1, RP11-798K23.5, RP4-576H24.4, RPS2P5, RPS6KA5, RTKN, RTN4RL2, RUNX1T1, SAXO2, SCAMP5, SCNN1B, SDC3, SESTD1, SETBP1, SIRAL2, SIRPA, SIRPAP1,
SIRPB1, SLC22A23, SLC26A4, SLC26A5, SLC2A12, SLC39A4, SLC40A1, SLC4A11, SLC6A4, SMAD9, SMCO3, SMYD2, SORBS2, SPIRE2, SPNS3, SRARP, SRGAP3, ST3GAL1, STAB2, STON2, STXBP6, SULT4A1, TACSTD2, TALDO1, TDRP,
TEKT4, TENT5A, TGFA, THOC3, TIMP3, TLR4, TMEM106C, TMOD2, TNFRSF11A, TNFSF10, TRIB2, TRIL, TRPC6, TSTD1, TYW1B, UPK3BL1, VASN, VAV3, WNT5A, XXBAC-BCX105D18.9, YAP1, ZFP57, ZNF100, ZNF704, ZSWIM5

Down-regulated or lower (250):
ABRACL AC009487.6 AC011043.1 AC016708.2 ADA2 ADAM8 ADAMTS7P1 ADCY10P1 ADGRF5P1 ADGRG6 ADGRL2 AHRR AKR1E2 ALDH1L2 ANKRD20A17P ANKRD20A8P ANPEP ARHGAP10 ARHGEF26 ARHGEF34P ASB1 ATE1OSP ATP13A3 ATP2B4 BASP1
BCL6 BCL6B BCRP2 BP-2189O9.2 C10orf55 C1DP1 CADM3 CAND2 CASP3 CCBE1 CCDC190 CCDC69 CCDC85B CD69 CDC42EP2 CDC42EP3 CDH4 CDK14 CDR2L CH17-472G23.4 CHD3 CHST11 CLDN14 CNN2P4 COL12A1
COL17A1 COL27A1 CRACD CSF2 CTC-575D19.1 CYTL1 DHX32 DHX40P1 DISP2 DKK1 DNAH8 DNASE1L1 DPYSL3 DPYSL4 DYSF DZIP1 ECM1 EDEM1 EEF1GP1 EFHC1 EHBP1L1 EMP3 EPHX4 ESAM EZR
F8A3 FBN2 FERMT1 FLYWCH1 FOXF1 FRAS1 FRMD4A GFPT2 GJC1 GLO1 GOT2 GPC1 GPX1P1 GPX8 GRIK4 GSDMC GSTM1 GTF2H2B HLA-K HOXB8 HRH1 HS3ST3B1 HTR1D HTR7P1 IGF2BP1
IKBIP IL12A IL1A IPMK IQCB1 IRX5 ITM2A JAM3 KCTD1 KIAA1549L KIT KLF13 KNOP1 LDOC1 LHX6 LOX LRP12 LYPD1 MAFF MAMDC2 MCC MECOM MGLL MMP2 MOCOS
MPZL2 MRPS7 MSR1 MTCL1 MYH16 MYO5BP2 N4BP3 NAGA NAIP NENF NES NIBAN2 NLGN1 NLRP2 NOC2LP1 NOG NOMO3 NPIPA8 NPIPB15 NRGN NRXN3 NTNG1 OCIAD2 OGFRL1 OR7E38P
OSBPL10 PBX3 PCDH1 PCDHGA3 PCDHGB4 PCNX2 PGF PHLDA1 PHLDB2 PI4KAP1 PIK3CD PKD1P5 PLAGL1 PLAU PLAUR PLCB3 PMS2P2 PNMA2 PNMA8A POLRMTP1 POMZP3 PPM1J PPP2R3A PRKXP1 PRSS3
PTER PTGER4 PTP4A2P2 RCN3 RFLNB RGCC RGS10 RGS20 ROR1 RP1-152L7.5 RP1-302G2.5 RP11-104G3.7 RP11-111F5.5 RP11-1319K7.1 RP11-1415C14.4 RP11-195E2.2 RP11-371A22.1 RP11-756P10.3 RP11-958N24.2 RP13-88F20.1 RP3-341D10.1 RPL13P12 RPL23AP21 RPL35P5 RPL9
RPS26 RTN4 SCHIP1 SERPINB1 SERPIND1 SIK1 SIM1 SIPA1L2 SLC12A2 SLC25A43 SLC66A1LP SMAD1 SMAD3 SOBP SPATA13 SPATA20 SPECC1 SPRED3 ST7 ST7L STEAP1B STK32B STON1-GTF2A1L STT3B TACC2
TENT5B TGFBR1 TMEM156 TMEM191B TMEM200A TNFRSF10A TNFRSF10C TNFRSF6B TNFSF4 TOP6BL TRAC TSC22D2 TYRO3 UAP1 UGCG USP32P1 VASP VLDLR WASH7P WDR45 WNT9A XG YWHAQ ZSCAN31 ZSWIM6

Set: Differences Lymphatic-Specific Dermal Microvascular GSE74322 1
Study: GSE74322
